# gelsemine-2817

Organism: Homo sapiens
Source: Harmonizome dataset CMAP Signatures of Differentially Expressed Genes for Small Molecules
Set type: small molecule perturbation
Association: gene-small molecule associations by differential expression of gene following small molecule perturbation
Measurement: gene expression by microarray

Increased expression (98):
ABCB9, AFDN, AKAP7, AKT2, ALG12, ALS2CL, APOE, ARHGAP33, ARHGDIB, ARVCF, ATP10B, BAZ1B, BTF3P12, C2, CACNB1, CAMK1D, CD82, CES3, CGA, CLCN7, CLTA, CRIP1, CTNNA1, CYP2A6, DNAJA4,
ELOVL5, EMC1, FAM120C, FGF5, FH, FRY, GGT1, GRK2, HPS1, HSF1, IL22, IQCC, ITGB6, ITIH5, KCNA1, KCNIP1, KRT6B, LEPR, MAP2K7, MAPK8IP1, MARK4, MASP2, MST1L, MYH14, MYOF,
NAB2, NXPH4, ONECUT2, PACS1, PAX2, PCDHB3, PDE1C, PDE4DIP, PHF8, PMCHL1, POFUT1, PRF1, PRKDC, PTPRJ, RAB3B, RBMS2, RCBTB2, RELB, RETN, RNPEPL1, RPL37A, RPS6KA2, RUNX1, SCN1B, SH3BP2,
SHFL, SLC1A4, SLC35D1, SLC48A1, SLC9A5, SNX29P2, SPAM1, SPDEF, SPHK2, SPINK5, SPRR2B, SYNDIG1, TAPBP, TFDP3, TJAP1, TNFRSF10C, TRIL, TUBA4B, VDR, VILL, VIM, WNT2B, ZNF37BP

Decreased expression (98):
ABCA12, ARHGAP17, ARHGDIG, ARRB1, BCORL1, C21orf91, CALCOCO1, CBL, CCNO, CHKB, CHML, CLCN6, COL4A5, CPTP, CSTA, CYP1A1, DEAF1, DHX35, DNMT3A, DRC9, DSCAM, DUSP2, EEF2KMT, EVPL, F3,
FCHO1, FGD1, FKBP10, FLVCR2, FSD1, GARRE1, GCHFR, GFI1, GNL1, H2AC16, ITGA5, KIAA0513, KLHL26, KYAT1, LRRC8E, LYPD1, MATK, METTL16, METTL2B, MFAP2, MKNK2, MNX1, MON1B, MRPS18C, MUL1,
NSMF, PARP12, PCYT2, PHC1, PIK3R2, PITPNM1, PLAC8, PLEKHB1, PRSS8, QTRT1, RALGPS2, RHOBTB2, RIPK1, RNF31, ROBO1, RPAP1, SAYSD1, SERPINF1, SIGIRR, SIRT6, SLC36A1, SLC4A8, SPHK1, SPINK4, ST3GAL5,
STRN, TAOK1, TESC, TESK2, TFPI2, TNFSF9, TRABD, TRAPPC14, TRIM21, TTC33, TUBA3C, TWF2, USB1, USP27X, VWA1, WDR25, WDR91, ZBED1, ZNF16, ZNF219, ZNF282, ZNF668, ZSCAN26
